Organism: Homo sapiens
Source: Harmonizome dataset LINCS L1000 CMAP Signatures of Differentially Expressed Genes for Small Molecules
Set type: small molecule perturbation
Association: gene-small molecule associations by differential expression of gene following small molecule perturbation
Measurement: gene expression by L1000 assay

Increased expression (201):
F13A1, SQSTM1, RNASE1, BBOX1, RND1, IRS2, RAB29, PERP, ACOT13, STK17A, CBLB, MAGEB2, SELENOP, PPP1R15A, DUSP5, ADM, WSB1, CLIC2, NR4A2, ATF3, KCNE4, SLC22A4, GADD45A, CSRP2, TPM4,
SLC7A8, ZFAND5, GPR137B, PELI1, CD163, TXN, MAFG, CRYAB, MAFB, RUNX3, RAB9A, DDIT3, SEC24A, SAT1, TNFRSF21, FNDC3B, ZNF292, RRAGD, TUBB2B, RNF114, GADD45B, CLU, RESF1, BHLHE41, MAP1LC3B,
DHRS2, IL6, TSPAN8, NQO2, KRT18, HTATIP2, H1-2, DEFB1, FOSL2, ZNF165, IFI27, FCER1G, ATF6, LAMP2, H2BC8, EMX2, GABPB1, HECA, GPX3, FTL, GCLM, MSRB1, EGF, AKR1C1, ME1,
SLC2A3, RND3, CMAHP, NFIL3, SERPINH1, P4HA2, VEGFA, RANBP9, BLVRB, ASF1A, LYPD1, TIPARP, SPARCL1, H1-0, MYO10, CEBPA, RIN3, HSPA6, DAB2, SCGB1D2, ADGRG2, GAB2, TNFRSF12A, GNPDA1, AMDHD2,
LYN, NEU1, NOS3, CDKN1A, IRF7, WT1, H2BC4, MFAP5, RIOK3, CXCR4, TYROBP, AKR1C2, HSPB8, MCOLN1, 1060P11.3, CEMIP, KDM5A, TYMP, NRCAM, IFRD1, ZFP36, DDX10, ATP6V1C1, CEMIP2, LRIF1,
GLRX, NPL, MAFF, RPS11, HSPA1A, HSPA13, CTSD, ABHD4, FOSL1, STX3, UPP1, TBPL1, AKAP17A, NAMPT, RBM6, ARHGEF2, HSPA5, PLIN2, CD55, GRN, FTH1, CEBPD, LIF, MLLT11, KHDC4,
RAE1, TFAP2C, HMOX1, COL5A2, ELL2, PCSK5, MCUR1, GABARAPL1, LGALS8, MIR22HG, MCL1, TCEAL9, DNAJB1, SOX9, CEBPB, OSER1, YAP1, KLF4, TENT5A, MOSPD1, PAPSS2, STAB1, OSBPL3, SLC7A11, IER5,
COL1A1, GATA6, CLEC2B, DNAJB9, KLHL24, IDS, CBR3, HSPH1, RIT1, TPP1, HERPUD1, CTSA, HBD, AIF1, KDM3A, ZNF394, EGR1, AKR1C3, TES, SLC3A2, RRAGC, RPL38, AMIGO2, S100P, UBE2B,
JMJD6

Decreased expression (109):
ABCC4, ACKR3, ACLY, ADCY9, ADD3, ADGRG6, ADH1B, AGTR1, AKT3, ALCAM, AMD1, B3GNT1, BCHE, BIRC5, BTBD1, C3, CA12, CALM1, CCNA2, CCNB2, CCND1, CDC20, CDK1, CENPA, CENPF,
CPNE3, DCK, DCN, DHFR, DLGAP5, DPYD, DUT, EFEMP1, ELOVL5, FHL1, GINS2, GNB1, GPD1L, GRIA2, GSTM3, H4C3, HLTF, HMGN3, HMMR, IARS2, KCNN2, KIF20A, LDHB, LEPR, LGALS3BP,
LIPA, LMNB1, LUM, LYPLA1, MAD2L1, MBOAT2, MME, MYC, MYCBP, MYH10, NEK2, NFIB, NIPSNAP2, NREP, NT5E, NTS, NUSAP1, PAICS, PBK, PCCB, PCLAF, PDE9A, PDHB, PGRMC2, PIK3C2B,
PIP4K2B, PKIA, PLCB4, PLK1, PSD3, PTGDS, PTTG1, RAB4A, RCN2, RDH11, REEP5, RFX5, RPL22, RPL39L, RRM2, SLC39A6, SNAP25, SPDEF, SULF1, SYNCRIP, TCF3, TCN1, TFF1, TFPI2, TMEM14A,
TMEM165, TMPO, TOB1, TOP2A, TRIP13, TSPYL5, TUSC3, UBE2C, UQCRC2

Gene set: BRD-A24396574_celastrol_LNCAP_24_h_3.33_um
